Gene list: Ixazomib citrate_SNU-423
Species: Homo sapiens
Database: Harmonizome dataset Tahoe Therapeutics Tahoe 100M Perturbation Atlas
Description: Ixazomib citrate perturbation in SNU-423 cell line (Tahoe Therapeutics)
Set type: drug perturbation
Association: gene-drug perturbation associations by differential expression of gene following drug perturbation
Measurement: gene expression by RNA-seq

Increased expression (100):
- HSP90AA1 (heat shock protein 90 alpha family class A member 1)
- HSP90AB1 (heat shock protein 90 alpha family class B member 1)
- HSPA8 (heat shock protein family A (Hsp70) member 8)
- UBC (ubiquitin C)
- HSPH1 (heat shock protein family H (Hsp110) member 1)
- MYH9 (myosin heavy chain 9)
- HSPA1A (heat shock protein family A (Hsp70) member 1A)
- RND3 (Rho family GTPase 3)
- NPM1 (nucleophosmin 1)
- HSPD1 (heat shock protein family D (Hsp60) member 1)
- DNAJB1 (DnaJ heat shock protein family (Hsp40) member B1)
- IGFN1 (immunoglobulin like and fibronectin type III domain containing 1)
- ZFP36L1 (ZFP36 like 1 zinc finger CCCH-type)
- VMP1 (vacuole membrane protein 1)
- TRIO (trio Rho guanine nucleotide exchange factor)
- HSPA1B (heat shock protein family A (Hsp70) member 1B)
- SQSTM1 (sequestosome 1)
- PPP1R15A (protein phosphatase 1 regulatory subunit 15A)
- RPS3 (ribosomal protein S3)
- TAPBP (TAP binding protein)
- KIF1B (kinesin family member 1B)
- EIF3A (eukaryotic translation initiation factor 3 subunit A)
- P4HA1 (prolyl 4-hydroxylase subunit alpha 1)
- RPS6 (ribosomal protein S6)
- MAP1B (microtubule associated protein 1B)
- SFTPA2 (surfactant protein A2)
- ARRDC3 (arrestin domain containing 3)
- TXNRD1 (thioredoxin reductase 1)
- EIF4A2 (eukaryotic translation initiation factor 4A2)
- CTSB (cathepsin B)
- NAP1L1 (nucleosome assembly protein 1 like 1)
- APLP2 (amyloid beta precursor like protein 2)
- FAM219A (family with sequence similarity 219 member A)
- SLC38A1 (solute carrier family 38 member 1)
- MSN (moesin)
- BRD2 (bromodomain containing 2)
- TPM3 (tropomyosin 3)
- TCP1 (t-complex 1)
- PSMD1 (proteasome 26S subunit, non-ATPase 1)
- ZFAND5 (zinc finger AN1-type containing 5)
- RPL14 (ribosomal protein L14)
- PRRC2C (proline rich coiled-coil 2C)
- PSME4 (proteasome activator subunit 4)
- ECPAS (Ecm29 proteasome adaptor and scaffold)
- ADM (adrenomedullin)
- HIVEP2 (HIVEP zinc finger 2)
- BAG3 (BAG cochaperone 3)
- TUSC3 (tumor suppressor candidate 3)
- APP (amyloid beta precursor protein)
- TMF1 (TATA element modulatory factor 1)
- B2M (beta-2-microglobulin)
- HNRNPH1 (heterogeneous nuclear ribonucleoprotein H1)
- GLS2 (glutaminase 2)
- ESYT2 (extended synaptotagmin 2)
- HNRNPA2B1 (heterogeneous nuclear ribonucleoprotein A2/B1)
- OPTN (optineurin)
- UBR2 (ubiquitin protein ligase E3 component n-recognin 2)
- PTMA (prothymosin alpha)
- HSPA9 (heat shock protein family A (Hsp70) member 9)
- SERINC1 (serine incorporator 1)
- EIF3E (eukaryotic translation initiation factor 3 subunit E)
- HSPA4 (heat shock protein family A (Hsp70) member 4)
- SMG1 (SMG1 nonsense mediated mRNA decay associated PI3K related kinase)
- UBQLN1 (ubiquilin 1)
- PNN (pinin, desmosome associated protein)
- NCKAP1 (NCK associated protein 1)
- EIF4G2 (eukaryotic translation initiation factor 4 gamma 2)
- OGA (O-GlcNAcase)
- HNRNPDL (heterogeneous nuclear ribonucleoprotein D like)
- NPLOC4 (NPL4 homolog, ubiquitin recognition factor)
- RBM25 (RNA binding motif protein 25)
- TIAL1 (TIA1 cytotoxic granule associated RNA binding protein like 1)
- SPTBN1 (spectrin beta, non-erythrocytic 1)
- RSRC2 (arginine and serine rich coiled-coil 2)
- KTN1 (kinectin 1)
- MKI67 (marker of proliferation Ki-67)
- FNIP1 (folliculin interacting protein 1)
- PSMD14 (proteasome 26S subunit, non-ATPase 14)
- CALCOCO2 (calcium binding and coiled-coil domain 2)
- USP47 (ubiquitin specific peptidase 47)
- CSDE1 (cold shock domain containing E1)
- WAPL (WAPL cohesin release factor)
- CXCL8 (C-X-C motif chemokine ligand 8)
- EEF1A1 (eukaryotic translation elongation factor 1 alpha 1)
- KIF21A (kinesin family member 21A)
- SDC4 (syndecan 4)
- OSBPL8 (oxysterol binding protein like 8)
- RB1CC1 (RB1 inducible coiled-coil 1)
- YWHAG (tyrosine 3-monooxygenase/tryptophan 5-monooxygenase activation protein gamma)
- DNTTIP2 (deoxynucleotidyltransferase terminal interacting protein 2)
- MXI1 (MAX interactor 1, dimerization protein)
- SLMAP (sarcolemma associated protein)
- DYNC1H1 (dynein cytoplasmic 1 heavy chain 1)
- NAP1L4 (nucleosome assembly protein 1 like 4)
- RPS12 (ribosomal protein S12)
- SRRM1 (serine and arginine repetitive matrix 1)
- RBM12 (RNA binding motif protein 12)
- MORF4L2 (mortality factor 4 like 2)
- PPFIA1 (PPFI scaffold protein A1)
- PCBP2 (poly(rC) binding protein 2)

Decreased expression (100):
FRMD4A, BICC1, IQCJ-SCHIP1, FNDC3B, VCL, VIM, EXT1, GLIS3, GAPDH, DCBLD2, NAMPT, FN1, ITGB1, FTH1, IMMP2L, SPARC, EDIL3, SMAD3, PDE10A, SERPINE1, MAGI2, HLA-B, UGCG, PHLDB2, AGAP1,
HMGA2, IL1RAPL1, STAT1, TNS3, TANC2, NDRG1, ZBTB20, NABP1, LPP, CD44, THBS1, RIGI, RNF213, PTPN12, KYNU, TPM1, TGFBI, IGFBP3, COL6A3, TMSB10, CTSD, MX1, IFI16, ZNF292, OSMR,
RBMS3, SDK1, NHS, SMYD3, HSP90B1, EGR1, ARID1B, ITGA3, ATRX, TPM4, HIF1A, ATXN1, IFIT2, GBE1, ZNFX1, LDHA, PLSCR1, HMGA1, ZSWIM6, ZMYND8, PGK1, NAV1, DIAPH2, NRP1, CLIC4,
NCOA7, ICAM1, PTPRK, VCAN, GNAS, RAD51B, IER3, ADAM12, GPC6, NR3C1, PALLD, ANKS1B, CDCP1, ERBIN, P4HB, MAML2, SFRP1, EPAS1, CADM1, ACTG1, KDM4C, PMP22, PARP14, SP100, CDH13
